# Repressor Double-Negative Coordinating Stemness GSE103074 3

Organism: Homo sapiens
Source: Enrichr library RNAseq Automatic GEO Signatures Human
Set type: genes differentially expressed between conditions of a GEO RNA-seq study

Up-regulated or higher (250):
DOCK5, ATF3, GPRC5A, CTSD, ITGA2, CDCP1, ZNF385A, LAMB3, ITGB4, TXNRD1, APLP2, NQO1, UPP1, AGR2, S100A11, CTSL, FSCN1, MSN, MYADM, SCNN1G, ADM, GALNT3, FHL1, FTL, HPCAL1,
CA12, CA9, BAZ2A, SRPX2, ANGPTL4, LAMA4, KRT8, SPINT2, SLC38A2, RHOF, IER3, NEFL, SEMA7A, ELF3, TP53INP2, IGFBP3, SFN, ABLIM3, S100A16, CCPG1, CPA4, SERPIND1, TFPI2, BCAR3, EPAS1,
FAM114A1, H2AC6, BZW1, PLOD2, CTSB, PLEC, BCL9L, ZMIZ1, P4HA2, CLU, SAT1, HMOX1, SMOX, ODC1, MT2A, CXCL8, PLXNA3, LAMA5, PSAP, VEGFA, SLC16A3, JAG1, ST3GAL1, SLC6A6, LDLR,
RND3, TAGLN2, H2BC12, ANXA2, FLNC, ID3, EFNB1, MUC5B, BCAR1, SOX13, ADGRG1, PDLIM4, SEMA4B, SYNPO, IL1B, IL6ST, RTN4, TNRC18, PLAU, LRRC8A, PPARD, VAT1, SCGB3A2, ID1, TXNIP,
FABP4, PLAUR, PALLD, GPAT3, DHRS9, CCDC80, ANPEP, CDKN1A, H1-0, JUN, TCN1, MT1X, CDKN2B, ADGRE5, LGALS3, QSOX1, SLC22A23, S100A6, SLC2A1, FABP5, CITED2, CLDN4, APOBEC3C, GDF15, H2BC21,
DUSP5, ANXA5, TPBG, SQSTM1, ITGA5, THSD4, FAM13A, ZP3RP, P4HA1, STEAP3, GLIPR1, TMEM158, SC5D, CCN3, MXD1, DDIT4, CUL4B, MSMP, HBEGF, GALNT6, TSPAN13, MKNK2, SLPI, ARRDC3, ATG16L1,
RAI14, LAMC2, IGFBP4, MBOAT2, GRB10, FZD8, ITGAV, CAPN2, PLIN3, PGK1, FTH1, DGKG, BHLHE40, FURIN, CDH1, DUSP1, HERPUD1, ERRFI1, CHPF, LPXN, CCL26, SEL1L3, LAMP2, CP, S100A10,
LRRK1, SLC6A8, ITGB5, ALAS1, KRT75, DHCR24, PFKFB4, CPD, PGRMC1, PMP22, KRT19, SLC20A1, RETSAT, ATXN3, ITGA6, CREM, LRP10, SLC44A3-AS1, RDH10, CREB3L2, PRDX1, KLF6, DYNLRB1, IL13RA2, DUSP6,
MCF2L2, DNAJB1, MAVS, GSN, MALL, GLA, TIMP1, ISG20, TRIM9, LOXL2, TENT5A, IGFBP6, SERPINE2, HHLA1, FST, AKAP12, CEMIP, KRT81, TNS4, ATP2B4, ZNF185, LTBP3, PTPRU, LRP1, CD55,
PYGB, GALNT12, ANXA1, CD44, ERO1A, EMP1, CLMP, P4HB, PLIN2, PTGES, CD63, GABRP, CHPF2, AP000769.1, ATP1B1, H1-2, UBC, GRAMD1B, RIPK4, IL7R, ADAM19, NDRG1, TMEM164, GRN, LGALS3BP

Down-regulated or lower (250):
RPL19, YBX1, DNMT1, NPM1, MDH1, RPL41, PABPC1, NR2F1, ZNF503, PGM5, RPS3, TRA2B, RPL13A, UNG, MT-ND2, HDGF, MATR3, MTHFD1, HSPA4, HNRNPC, BIRC5, RPS7, EEF1G, HAPLN1, PDLIM5,
MSH2, PHB2, UHRF1, RPL7A, LDHB, ATP5PB, CBX5, TUBA1B, HMGB2, ANP32E, RAD18, HSP90AB1, MBNL1, RAN, PRPS2, CCNG1, ILF2, EIF4G2, MCM7, ABI3BP, TTC3, SRRM2, ENO1, RRM1, SYNCRIP,
SLC4A7, FH, DDX5, CENPE, SRSF6, NUP205, CDK1, MT-CO2, MT-ND4, HMGN2, PPA1, U2SURP, HSP90AA1, RPSA, MT-CYB, COL8A1, RPL7, CCT4, DUT, SRSF2, MMP13, RPL7L1, HNRNPA2B1, ABCE1, PPA2,
FOXM1, XRCC5, NES, CYC1, RPL24, DEK, HNRNPF, KPNB1, MCM2, GMFB, CCT5, LPAR1, NCAPD2, NEDD4L, RPS11, KPNA2, NAP1L1, NUCKS1, ATP5F1B, CDKN3, PA2G4, HNRNPK, ATP5MC1, TOP1, LMNB2,
TUBB4B, MT-ND1, CENPF, SLC25A5, NOP56, HMGN1, SRSF1, PRR11, SH2B3, EDIL3, SUPT16H, YWHAE, NCAPD3, RPS6KA6, SHISA3, EIF4A1, TMPO, XPO1, ILF3, PTMA, ADGRF1, TYMS, MCM4, MCM3, LRRC58,
HNRNPA1, GNAS, SRSF7, PAICS, HMGA1, KHDRBS1, ARHGAP29, XRCC6, RPL12, HSPD1, FAM131B, EIF4B, PRC1, RPS8, HOXB13, RPL5, UQCRC2, USP22, GOT2, TUBA1C, TRIP13, RPL9P8, IPO5, TCP1, HNRNPD,
CCNB1, PTGES3, RPL23, TOP2A, WWTR1, HNRNPUL1, CSDE1, H2AZ1, TFDP2, CKS1B, KIF5C, NUCLEOLIN, CDK4, RCC2, PRDX3, SLC25A6, RBM3, SRSF3, GNPDA1, HSPA8, MSH6, TXNDC5, HNRNPU, RBM12, TACC3,
PRKDC, HSP90B1, CDC20, RPL3, RBMX, PEG10, RPS6, RPS23, CS, NSD2, HNRNPL, NPR3, DDX21, NT5DC2, SSRP1, RACK1, LMNB1, LAP3, COL5A2, ASPH, EPRS1, IPO7, MKI67, G3BP1, COL1A2,
RPS24, CCT2, SERBP1, RUVBL1, EIF5, HMGB1, SFPQ, AP2B1, TMSB4X, ANP32A, ATP5F1A, RPLP0, NACA, MT-ATP6, TACC1, H3-3B, APPL1, MRPS16, PPIA, LRPPRC, ANP32B, PARP1, RPS2, BOP1, SF1,
DHX9, ZYX, TUBB, EIF3K, MT-CO3, NDUFV1, LARS1, RPL4, NUDT21, ATAD2, MT-CO1, CHD3, EEF1A1, PRRC2C, SLC25A3, COX7C, ACTG1, IMPDH2, RPL6, STMN1, HSPA9, TRAP1, PARK7, SRP9, CSE1L

Study: GSE103074
